# Imiquimod (hydrochloride)_COLO 205

Organism: Homo sapiens
Source: Harmonizome dataset Tahoe Therapeutics Tahoe 100M Perturbation Atlas
Set type: drug perturbation
Association: gene-drug perturbation associations by differential expression of gene following drug perturbation
Measurement: gene expression by RNA-seq

Imiquimod (hydrochloride) perturbation in COLO 205 cell line (Tahoe Therapeutics)

Increased expression (100):
B4GALT5, DSCAM, P4HA1, NRIP1, LRCH1, MLPH, RNF149, UBR2, MYH9, NDRG1, FNIP1, ZMYM2, STK24, SCD, ERRFI1, SRRM2, MBNL2, SPTBN1, IFNGR1, RNF43, PJA2, TM9SF2, PHC3, DHFR, SREBF2,
UBR5, PHF3, OARD1, ABHD2, TOP2A, MINDY2, SPRED1, TXNIP, UTY, MKI67, UBC, RBM26, IL20RA, COG6, ARHGEF10L, USP3, TMEM62, PACSIN2, GNPDA1, CPEB4, ARHGAP5, PDZD8, ATP2C2, PRELID2, LRRC1,
YEATS2, ZFC3H1, PUM2, PTEN, ELF3, GIGYF2, PAN3, CD46, RPL3, HDLBP, SPRED2, KCNK1, CERT1, MGAT5, TMEM51, KDM3A, DSPP, NPEPPS, ERBB3, ARHGEF7, WDR26, ARRDC3, KDM6A, PNPLA7, PIK3C2A,
MAP3K1, FAT1, PLEKHA1, ARHGEF12, ABCG1, PTBP3, FOXO3, ENOX1, PALS1, NCOR2, TRPC4AP, MINK1, SLF2, DNMBP, ESRP1, DIDO1, PRRC1, ARCN1, SCNN1A, RALGAPA2, MCTP2, ARFGEF2, RALGPS2, LHFPL2, RC3H2

Decreased expression (100):
EPSTI1, B2M, TPT1, LMO7, STAT1, RNF213, EGR1, ANXA2, RIGI, GMDS, LCN2, MX1, INTS6, SP100, IFI6, SQSTM1, MX2, STS, RAB7A, EZR, GCLC, LOC102724023, GAPDH, IFI27, PTMA,
FOS, ZSWIM6, NPSR1, AREG, PLSCR1, IFIT3, FTL, TSHZ2, IRF1, TMSB10, LYZ, PRKCA, XAF1, RPS6, HLA-B, ARIH1, CHST11, PARP14, RSAD2, ACTG1, RPL35A, HSP90AA1, NT5C3A, EFNB2, CYP3A5,
RABGAP1L, SLC12A2, EIF2AK2, HCN1, PLSCR2, MAML2, DDX60, JUN, DNAJC15, MT2A, VCL, SYNE2, ARHGAP26, ASPH, S100A6, STAT3, EXT1, AKAP13, PLA2G2A, MCL1, PERP, ERN1, TJP1, ITGA6, TMC5,
LAMA4, DDX60L, PABPC1, RPS8, P4HB, MCU, MCTP1, BAIAP2L1, C6orf132, PMP22, FTH1, SLC38A1, OAS2, RPL34, CATSPERB, ANXA1, FNDC3B, FOSB, IGFBP3, IFIT2, NABP1, CXCL8, ZNF292, EPHB2, TM4SF1
